Organism: Mus musculus
Source: Enrichr library RNAseq Automatic GEO Signatures Mouse
Set type: genes differentially expressed between conditions of a GEO RNA-seq study

Up-regulated or higher (250):
Tll1, Peli2, H2ac8, Fasn, Tmem44, Cd82, Chodl, Kcnip1, H2bc8, Rrh, Tril, Prokr1, Otx2, Arl4d, Igfbp4, Hepacam2, Crabp1, Ldlrad3, Lnp1, Insc, Dscaml1, Acsl5, Lgmn, Bcl11b, Tfap2d,
Ccer2, Epha3, Fabp7, Apc2, Idi1-ps1, Nhlh2, C1ql3, Akap7, Msmo1, Kifc1, Crym, Fam81a, Hmx1, Sox9, Cdc42ep4, Notch1, Pcolce, Gap43, S1pr1, Shc2, Bhlhe23, Galnt10, Col1a2, Vstm2b, Scn3b,
Mtus2, Pbx3, Plppr1, Isl2, Neurod4, B430305J03Rik, Gdf6, Runx1t1, Slc52a2, Rbpms, St18, Mstn, Sqle, Tafa2, Hrk, Rnd3, Synpo, Eln, Slc27a6, Pou3f1, Exog, Tfap2a, Fam171b, Acvr1c, Slc6a2,
Vxn, Pam16l, Drd1, Angpt1, Nefm, Gm9761, Prokr2, Syt4, Lrrn3, Hdac9, Scamp4, Gprc5b, Kndc1, Ttll7, Klc3, Ebf1, Klhl35, Ascl1, Scarb1, Cyp1b1, Prdm13, Slc17a6, Gng4, Chrnb3, St8sia5,
Gm4017, Slitrk6, Plxnb1, Glis2, Cdh22, Tuba1b, Cntn2, Irf5, Gal, Hey1, Calhm5, Smad2, C2cd4b, Samd1, Cers1, Aatk, P2rx3, Rgs10, Schip1, Rai14, Lmo1, Mab21l2, Emilin1, Pcbp4, Cpne5,
Heyl, Polrmt, Slc15a2, Cpne4, Rlbp1, Parm1, Irx2, Arid5b, Gm20547, Isl1, Scn3a, Tmem229a, Sox4, Klhl1, Tox, RP23-108H19.3, Epha8, Fstl4, Eogt, Slc1a6, Flrt3, Grm2, Pwwp2b, Pmfbp1, Rpl13-ps6,
Plekhb1, Mycl, Trpc5, Gm10642, Nefl, Rimkla, Rgs4, Nup210, Cited2, Gm45234, Frmd8, Gm15725, Htr1d, Mfsd2a, Magel2, Tacc2, Pcolce2, Rpp25, Sac3d1, Spock1, Sema3a, Elapor2, Nkain3, Gm3756, Chst5,
Lypd6, Fdft1, Elavl4, H3c11, Olig2, Ramp1, Srebf1, Piezo1, Camk4, Tmtc4, RP23-179K7.3, Ppp1r17, Sertad4, Scube3, Kcnip3, Prkch, Sh3gl2, H2ac11, Glb1l2, Gm4617, Dll3, Tmem255a, Ppp1r1c, Tcof1, Abcd2,
Rtn4rl1, Pitx1, Tecr, Amph, Fam222a, Cbln2, H3c4, Gm9800, Hmgcr, Snca, Sptbn2, Zfp593os, Gpr162, Lhx3, Rrs1, Agfg2, Fdps, Tbx2, Arl10, Rnd2, Epb41l3, Akap19, Hip1, Sema6b, Vipr2,
Gpr37, GM20425, Srebf2, Scrt2, Sncg, Stxbp1, Slc36a2, Ccdc85c, Igdcc3, Nfil3, Ankrd33b, Tomm40, Ednrb, Mmp2, Arhgap26, Frmd3, Zfpm2, Pou4f1, Camk1, Il4ra, Klhdc8a, Phgdh, Scg3, Thsd7b, Cxcr4

Down-regulated or lower (250):
Matn4, Mymk, Tmem163, Dlx1, Slc37a2, Cxcl12, Cbfa2t3, Rgs20, Ngef, Pgbd5, Igsf21, Megf11, Slc17a7, Tbata, Atp2b4, Pcsk2, Ggt5, Pcdh15, Kitl, Col9a3, Rhov, Cacna1e, Lgi1, Sidt2, Adra1b,
Prdm12, Mmp17, Ptprr, Rgs17, Rdh10, Crhr1, Aifm3, Chd5, Cacna1g, Gpr88, Zfp423, Slc2a13, Cnih2, Coch, Ajap1, Frrs1l, Fhdc1, Insyn2b, Ccdc194, Cplx4, Chat, Slc7a8, Lbx1, Nefh, Fam163b,
Cdh23, Cbln1, Plk3, Dlgap2, Ntrk3, Akap5, Cidec, Zfp648, Rassf4, Clcn2, Hspb8, Insrr, Kcnt1, Ampd3, Col26a1, Slc13a3, Lhx1, Gria2, Dsp, Lix1, Has3, Selenom, Rftn1, Trak1, Caln1,
Kirrel2, Hsd11b2, Axin2, Unc45b, Arhgef3, Atp1b1, Pcp4l1, Chrd, Vcan, Rarres1, Ostf1, Cacna1i, Kcnk9, Adgra1, Nkd2, Rap1gap2, Rasd1, Rgs16, Zic2, Nrp2, Slc27a2, Itga7, Socs2, Chrna4, Slc18a3,
Grhl3, Wdfy4, Gpr22, Myom2, Fam135b, Mt1, Marchf4, Krt24, Ptpn3, Aebp1, Spsb1, Kcnip2, Cpne9, Uncx, Nedd9, Ift57, Tbc1d4, Gria1, Ptf1a, Zic1, Pygm, Cdkn1a, Irs4, Cidea, Dcc,
Six1, Rims4, Mdga1, Slc27a5, Gsg1l, Gng8, Smarca2, Sost, Glra1, Gm12241, Pmaip1, Pdgfra, Ifitm1, Ca4, Cldn23, Cnih3, Vtn, Atp1a2, Ppp2r2c, Lrrc7, Spag6, Nrn1, Kcnj12, Slc23a4, Lhx5,
Cited4, Sgk1, Kcnma1, Ephb1, Dap, Neurog1, Kcnc4, Tmem150c, Krt222, Utrn, Cnpy1, Nppc, Ptchd4, Hrh3, Qrfpr, Skor1, Fgf18, Hs3st1, Tagln, Htr1b, Ezr, Cdkn1c, Lrrtm3, Qprt, Zmat4,
Scnn1g, Arhgap29, Ntrk1, Rasgef1a, Prr35, Galnt16, Kank4, Ndst3, Ntrk2, Barhl1, Slc18a2, Kcnk13, Pdlim4, Ppp1r1b, Grk3, Gna14, Adm, Dmrta1, Tnfrsf19, Kcnq3, Pde4b, Oxtr, Apod, Enox1, Smarcd3,
Hspb1, Cwh43, Trpc7, Lxn, Fgf5, Asic2, Hsp25-ps1, Hpcal1, Sox6, Nphs1, Abr, Pdgfb, Cplx1, St8sia3, Abca4, Arg2, Tbx22, Edn3, Rspo3, Brinp1, Ptn, Cdo1, Dock2, Csmd2, Emid1,
En2, Tmem117, Tchh, Drgx, Postn, Pde2a, Rgs8, Chst1, Plekha6, Cgn, Tprn, Shb, Hand2, Efhd1, Ccdc88b, Rapgef4, Plcb1, Adamtsl2, Slc6a4, Chst15, Palmd, Susd4, Sv2a, Ntsr2, Myt1l

Gene set: Non-Canonical Sscatenin Axon Midline GSE133492 1
Study: GSE133492
